Organism: Homo sapiens
Source: Harmonizome dataset LINCS L1000 CMAP Chemical Perturbation Consensus Signatures
Set type: small molecule perturbation
Association: gene-small molecule associations by differential expression of gene following small molecule perturbation
Measurement: gene expression by L1000 assay

Increased expression (342):
CIAO3, VPREB3, TNC, SOX11, COLEC12, PLCL1, FXR1, RAG1, SIRT3, MYH4, RGSL1, PLAC1, GPC3, CARS2, PCCA, GPC4, PDCD1LG2, HOXB9, RPS3, FOXJ3, NELFE, P4HA2, CCNE2, PRKAG2, PLEKHO1,
ATP12A, EMC3, SELENOP, ASTN2, IL17B, VSNL1, METTL25B, BMI1, NFKB2, MPPED2, FST, LPAR3, SNAP25, EMC7, ELP1, SLC35A5, KCNK2, MRPS16, COPZ2, HABP4, ERGIC2, CYP19A1, CSNK1G1, PCOLCE, MAGED2,
HYAL4, ACKR2, AUH, NRIP3, RABGAP1, CNTNAP2, GBA1LP, FCRL2, UBA7, ARHGAP24, ALX1, STK3, TCFL5, RPS5, WDR6, SDC3, USP7, WBP1L, BDKRB1, PSG2, PLEKHA8P1, IRF1, ARID5B, NACA4P, NEFH,
TMSB10, SMCP, RPS25, KYAT1, KCNQ1, NTS, SEMA3A, GPR17, AAR2, CLCN7, SCRG1, RPL32, SCN1A, OSBPL9, CHEK2, HOXC6, PTPRG, AMFR, FSD1, RXRG, COL9A1, OSBPL10, KCNMB3, PBXIP1, ART1,
SOX2, MICU1, CSGALNACT1, FSCN3, GPX7, NDST4, VSTM4, KCTD7, AP2B1, ATG10, DPEP1, ZNF423, BACH2, CRAT, CCR4, LAMA4, DRD2, TUBB2B, BCL2, ACTL6A, ENTPD7, TCL1A, RAB30, ACVR2B-AS1, MYH15,
DNAJC1, GAP43, PEX2, MAB21L2, PTDSS1, STMN2, RNF13, CHEK1, EMILIN1, GNPAT, PLEKHJ1, INE1, SEC62, BCL11A, INTS13, HAX1, BMP7, ITFG1, STAT1, STC2, HOXD9, TMBIM4, OR1F1, ID4, PHOX2B,
ARL4D, SEPTIN10, TAGLN3, GOLM1, INHA, TAS2R3, HEXA, CCR3, TCL1B, YPEL1, PRDM5, TWIST1, NCKAP1, CETN1, RPS24, MTERF3, FAM110B, AMBN, BLNK, MRPS15, KDM5B, XRCC2, MAP2, EFNB1, TTC23,
OPHN1, GRP, CUEDC2, EIF2B5, HEY1, PITPNB, STMN4, PRPH, CYTH4, NEFM, KRT38, MMP16, RASL11B, CNPY3, WRNIP1, SLC35A3, ENOPH1, CCIN, PAIP1, RETREG3, GNB5, HDAC11, DOLK, CHRNG, GHRH,
MPZ, IMPG2, MAPK13, STMN3, SCD5, VAMP3, LOC730101, GTF2H3, TNMD, C1orf105, ELAVL4, C19orf53, LEPROT, SERHL2, YPEL5, RPS2, LEF1, SOX5, HEMK1, FIS1, CCDC144A, FBXO38, PAFAH2, BRME1, FANCE,
EIF5B, RPL7A, CDC14B, PDE7B, DLL3, MRNIP, RPL30, BEND5, DDX50, RPLP1, WHR1, PSAT1, TFAP2B, FBN2, TMEM80, POMT1, GNG7, TIAM1, CTDSP2, NAP1L1, KIF26B, GFER, IFI6, VCAM1, RPL37,
UTP6, IGFBP5, PIK3IP1, OR7C2, NUP214, RPL37A, GP6, ANGPT1, TBL2, PRM1, RACK1, RAB13, UGGT1, TPP2, NAT8B, AQP2, DPEP3, GTPBP3, RASGRP3, ITCH, FAM149B1, PHKG2, HS3ST3A1, ZPBP, PDK1,
EEF1D, TREM2, CNR2, PEX19, JPT2, STK32B, WDR48, CYP17A1, SH2D3C, EPPIN, PTN, HAPLN1, SCIN, RETREG2, VAX2, GADD45G, RIC8A, UNC5C, LPAR1, STOM, IGLL1, PSG9, BMP6, SCMH1, ATP1B3,
EDEM2, TMEM35A, UXS1, FKBP14, TCF12, ZNF148, STT3A, IZUMO4, GJB4, DSPP, COPS6, IFNB1, PARK7, NUDT13, PRCP, PSEN2, PEX11B, ALK, KIF1A, QRSL1, MYCN, SLCO3A1, NUP155, BTN1A1, SUMO1,
FBXO24, GGPS1, EPHB2, RERE, LRRC17, SIL1, WDR45, FCHSD2, CNTRL, GNL2, BACE2, PRRX2, ZNF215, ORAI3, EIF3H, SDK2, NAP1L4

Decreased expression (301):
NOS3, ZCCHC2, SIK1, GRAMD4, RITA1, PFKL, PRKCH, DENND2D, ITGAE, POLR1C, OCA2, ADNP2, H2BC13, CYP3A5, HNRNPA1, ADRA1D, GCN1, SSH1, NHERF1, DAP, TOB1, NPAS2, MRPL4, WDR7, TASP1,
ZBTB33, TRMT44, MAPKAPK5, STAP2, NFATC4, TRAPPC10, PDK3, ACTN1, TBR1, PRELP, UPK2, MYH2, RUNX3, MAP7, ABCD4, KCTD14, DNPH1, PFN1, PIGB, FCHO1, TTC21B, CDH1, RAB17, CRISP3, MUC5B,
TYMS, PLCH1, TRMT9B, NISCH, PHF10, TMPRSS4, COX6A2, FAM124B, SLC25A20, SOX18, PRKX, ATP2A1, CHKA, NUAK1, ROBO4, PPP1R16B, KMT5A, CD70, MYL2, TPCN1, CAST, TNFRSF25, CPB1, ADAM8, DCC,
TCIM, NR2E1, MYOT, PLEKHB1, CAMKMT, SNRPF, PIEZO1, PCNT, GPR135, CSN3, CDH9, KHSRP, FXYD1, SNRPB, KCNJ4, SLC43A3, CD300C, TRIAP1, GSTM5, SLC39A8, KISS1, LGALS2, DRC11, OSBPL3, COG4,
IL18, TLK2, PCNA, CNR1, GALC, SLC23A2, PELO, PDE6A, ITM2A, FHOD1, AHI1, N4BP2L1, VAV1, HELZ, PRSS1, MAVS, SNAPC4, KLKB1, CSNK2A1, PLCXD1, PODXL, TPI1, FANCA, TBC1D8, TSPAN14,
MECP2, TRAPPC14, CHN2, CENPB, ABHD6, MAP7D3, SH2B3, BHLHE40, POU3F1, HDAC6, GPRC5C, MTHFD1, PMAIP1, ANKRD2, TESK1, RHOF, RASL10A, CA8, SLC37A1, LY6H, KRT19, BTBD1, CARD9, SUV39H2, USB1,
MCTP1, RBCK1, CACNA1H, LSM5, KCNB1, NOP56, ZNF185, RIPK4, CELF3, CRYBA2, OGFRL1, RAB3GAP2, SAE1, DAZL, DAAM2, SALL2, BID, SART3, PTPRB, FAS, CEBPB, RCL1, PARVB, RCOR3, SIRPA,
DOP1A, MYRF, PITPNA, SUMO3, NDUFAF5, ADGRE1, ZDHHC13, BMP15, FOXA2, ELF5, POLG, TEX2, RASIP1, ST20, NEUROD1, MGAT2, CYCS, DENND1A, TRPV5, DDX54, SLC19A2, CHPT1, SLC25A3, HSPA8, FBXO21,
DUSP2, IKBKB, SLCO1C1, CHFR, RBM19, FOS, G6PC2, PRODH, BMAL1, EDEM1, PVT1, SHROOM2, NPC1L1, MREG, PUS1, PAK3, CHI3L2, LZTS3, BATF, CYP2A13, EVI5, PAX6, HS2ST1, OPTN, SSX2IP,
ATP2A3, EHD4, PRKAR2B, ANXA13, LYST, PIH1D1, ANKMY1, GARRE1, HIGD1B, SPINT3, THAP11, MOCS1, GPHN, SLC25A5, NR2F1, MYH7, DNAJC12, SMPDL3A, S100A14, WASHC4, GNA12, AP1S2, FGFR3, CLTB, GGCT,
LCP2, DPYD, TNFSF9, ZHX3, FBXO41, PCNX4, SAFB, SMURF2, MLXIPL, HCCS, TMX1, CA3, RANBP10, KCND1, CTNND1, PITPNC1, ADORA1, INS, EPHB6, SEC23B, SEC24A, ITPA, ALOX5AP, DDO, MGST2,
OR7C1, SPRY1, MCTP2, MYH1, FASN, VANGL1, GDAP1, RANBP3, TMEM74B, RIC8B, LPA, IFNG, TBC1D2B, HSD17B2, RTL8A, KCNK5, TNIP1, TNNC2, PKP1, PHACTR2, ELF1, ANKRD1, LARP4, CA5A, ALX3,
DAPK1

Gene set: decamethonium
A quaternary ammonium ion that is a depolarising muscle relaxant whose structure comprises a decane-1,10-diamine core in which each amino group carries three methyl substituents. (Chemical Entities of Biological Interest Ontology, CHEBI_41934)
